Gene list: ILF3
Species: Homo sapiens
Database: Harmonizome dataset LINCS L1000 CMAP CRISPR Knockout Consensus Signatures
Description: interleukin enhancer binding factor 3, 90kDa. This gene encodes a double-stranded RNA (dsRNA) binding protein that complexes with other proteins, dsRNAs, small noncoding RNAs, and mRNAs to regulate gene expression and stabilize mRNAs. This protein (NF90, ILF3) forms a heterodimer with a 45 kDa transcription factor (NF45, ILF2) required for T-cell expression of interleukin 2. This complex has been shown to affect the redistribution of nuclear mRNA to the cytoplasm. Knockdown of NF45 or NF90 protein retards cell growth, possibly by inhibition of mRNA stabilization. In contrast, an isoform (NF110) of this gene that is predominantly restricted to the nucleus has only minor effects on cell growth when its levels are reduced. Alternative splicing results in multiple transcript variants encoding distinct isoforms.[provided by RefSeq, Dec 2014] (NCBI Entrez Gene Database, 3609)
Link: https://ncbi.nlm.nih.gov/gene/3609
Set type: gene perturbation
Association: gene-gene associations by differential expression of gene A following perturbation of gene B
Measurement: gene expression by L1000 assay

Increased expression (249):
NVL, PLAAT3, THBS2, PUF60, IGFBP2, CX3CR1, BPHL, CXADR, MAFB, CLEC11A, SMCO4, VNN1, PAK1, SNX7, ASS1, CHST15, LGALS13, POU2AF1, SERPINB9, PITX3, LSM5, TUBB2B, NUDT4, AKAP12, VPREB1,
HAL, MATN2, GULP1, EPB41L4B, NELL2, DNTT, AEBP1, SCRIB, F2RL1, GRB14, CD200, MTUS1, MAF, PLSCR4, CAMK2N1, FGG, SRPX, DMTF1, SYNE3, VASH2, DDX11, PHLDA2, HSPA6, NID1, RPS4Y1,
DEGS1, STK10, AK4, TUBB2A, KHDRBS3, RUBCNL, PROM1, RCAN1, ZNF423, GLDC, RAI14, L1TD1, ANOS1, CLEC2B, ABCG2, VDAC1, ASRGL1, IMPA2, EEF1D, AOX1, PBX3, ITGA4, GSTA4, SNHG32, NDRG1,
MKNK2, EGR3, NSG1, ARID4A, FABP1, MLPH, CHD1, SDC1, AP1S2, MYH10, LTBP2, XPO7, SIGIRR, KLF6, PLAT, F12, PLA2G2A, BCHE, SLC25A6, CLNS1A, PTGER4, CMAHP, LMCD1, CCN2, LCP1,
ARHGEF10, KLF2, SORL1, PAH, CAPN3, MAN1C1, CRABP1, C14orf132, NREP, AAMDC, LCP2, MPDZ, PODXL, PSAP, PLK1, MAOB, PAEP, RSRP1, CTNNAL1, HS2ST1, SULT1A1, SORD, GCH1, AHNAK2, MICAL1,
KCTD12, MME, VEGFA, TFF1, DSP, NPDC1, PIK3CD, TGFBR3, DIAPH2, ABCA8, FBP1, POP5, GPM6B, SERINC5, F2R, MUC5B, RCBTB1, HPRT1, THY1, KLF11, CXCL12, NCF2, PRKD1, LBH, HAMP,
SAMD4A, KCNN2, TOX3, COL6A1, CCL20, IQGAP2, C2CD5, CROCCP2, NCAM1, LPCAT1, AMMECR1, SLC1A1, EFNA1, ISLR, FERMT1, NANOG, MPHOSPH8, NT5E, WSB1, FGFR4, SLC5A6, EGR2, IER2, GATA6, ADRB2,
CEMIP, DLK1, SCNN1A, LEFTY1, NR2C1, SCUBE2, RNASET2, IGF1, SEMA3B, ALDH1A3, SERPINB6, MAGEA12, ZEB2, HCLS1, DDAH2, JARID2, MEG3, ERP29, MAGEA3, DPEP1, PXDN, ZNF83, POLG2, CAPRIN2, TLR4,
GLRX5, RARRES1, N4BP2L2, MTCH1, G6PC1, SERPINA5, RBM5, PSMA7, CLK4, PIPOX, DPYSL2, CLDN8, VCAN, RIPK4, GPR137B, RBM6, MID1, PSMD10, FCN1, SLC39A4, PSIP1, SFRP4, RESF1, SLC26A4, FYB1,
SRD5A1, NSMF, DLG5, SLC35F2, MDK, AOPEP, OCRL, C7, ANXA6, PDGFA, PCK1, TKTL1, ENO2, RAP2C, ARPP19, PEBP1, TFAP2C, RECK, PTPRZ1, PLXNC1, BIN1, VCPKMT, BOP1, NR1I2

Decreased expression (249):
MAP7, GRIA2, PPP1R3C, TM4SF1, S100A2, MET, TGFBI, TRIB3, FGFR3, RNPS1, TNFSF10, SRC, RNASE1, SPRED2, CD40, LGALS1, TNFAIP6, TCEAL9, NTRK2, CPB1, BCAT2, TPSAB1, NIBAN1, TSPYL5, STAT6,
FZD6, GRB7, DSE, CRISP3, MBOAT7, FIS1, CD320, CTSZ, SPRR3, RXYLT1, KRT5, ARNT2, KRT6A, PBK, SLCO4A1, P3H2, PHACTR2, PLP2, ZNF395, BEX4, CXCL10, ALDH3A1, PERP, COPS7A, SNAP25,
EMP1, PDHX, APOLD1, KRT17, IDO1, HOXB2, C1QA, NME4, CEACAM6, PLVAP, HMGN3, SEZ6L2, RHOBTB3, TIMP1, FXYD2, BEX3, LGALS3BP, IFNGR1, PON2, KRT18, MECOM, ASPH, QSOX1, HMGCS2, AQP3,
NPY1R, TPD52L1, KANK1, HCRT, DAAM2, PKM, NUPR1, RGS5, PSCA, CFB, MOCOS, CANT1, FGFR2, TPBG, KRAS, FCER1A, KIF5B, STC2, CA11, RERE, MS4A3, MT1M, MSH2, MT3, CHGB,
PAX6, CXCL11, PRKAG2, RNF115, B3GALNT1, KRT6B, GNG11, FOLR1, FKBP4, NCKAP1, COMT, TBC1D9, ELN, SIK1, CDC45, SLC7A8, MMP9, TXNDC9, PCDH17, KIF20A, PTK2, RGS13, CD34, PTPRK, RGCC,
ID1, KCNK3, DNAJA3, SCD, PIGR, CD44, CADM1, MALL, DHRS2, ABCC4, SOX9, MRTFB, ETF1, HDC, BASP1, SCGN, LRP8, CFH, KRT13, SLC22A17, MLF2, CCDC92, ADIRF, TGFB1, DYNC1I1,
IFIT1, RNF6, TBK1, CCNC, CLC, DNMT1, OLFM1, PNMA8A, MEST, CGRRF1, SLC12A2, PLTP, UPK1B, TUBA4A, GALNT1, STAM, SLC17A3, LRP12, EHF, SLC24A3, PLD3, CCL8, CPA3, NDRG2, SPRR2B,
GGH, PSMD3, GALNT14, BDNF, LY6E, RTN2, QPCT, PEA15, NIT1, RAB32, CD63, BTBD3, KLHDC10, DGKD, SIRT3, CBX5, CD74, NCSTN, GAREM1, FOXC1, BEX1, PSMD12, WBP2, SYN1, FOXF2,
TLR3, CACNA1A, GLRX2, CAV2, PPL, RRS1, GPNMB, KCNN3, STX4, TK1, DYNLL1, IL1R1, HERPUD1, SEPTIN4, MYOC, RTN4, PNPLA2, AGR2, PRKD3, WIF1, PARP2, GLS, ZDHHC13, ADAMDEC1, PLA2G1B,
KRT19, DHX32, CHN1, MN1, RAMP3, INTS3, VPS26A, LYZ, KCNN4, UPK1A, RPA3, SMC2, RIMS2, DRAM1, JAK1, ADCY6, WFDC2, SSX1, ADIPOR2, BRD4, ARMCX2, CTRC, MAD2L1, NR4A1
